Organism: Homo sapiens
Source: Enrichr library HDSigDB Human 2021
Set type: gene signatures collected for Huntington's disease research
Resource: https://www.hdinhd.org/

Genes (71):
BUB3, C1QL1, CAMK2N1, CDH13, CDH8, CDK5R2, CHI3L1, CITED1, DCAF12L1, DCAF12L2, DGKK, EPHA5, FAM184A, FGF12, FGF18, GABRA4, GABRB1, GFRA1, GRM1, HMX2, HMX3, HS6ST2, KCNA6, KCNS2, KIRREL3,
LCORL, LMNA, LPAR1, LRRK1, LRRTM4, LYPD1, MAN2A1, NABP1, NCALD, NR2F1, NR2F2, NRP2, NRXN1, OPCML, OTOR, P3H4, PCDH19, PCSK2, PCSK5, PDE8A, PDE8B, PDZD8, PDZRN4, POU3F1, PPP2R2B,
PRICKLE1, PXYLP1, QDPR, RASGRP2, RSPH9, SCN7A, SEL1L3, SLC22A3, SLC6A15, SLC6A17, SLC7A8, SORCS1, SOX1, SPOCK3, ST8SIA4, SYT1, TLE2, TMEM179, TRHDE, VSTM2A, VWC2L

Gene set: Rostral Serotonergic Neuron-Enriched Genes PMID20071532
Study: PMID:20071532
